Gene list: BD-26-EO58_1uM
Species: Homo sapiens
Database: Harmonizome dataset NIBR DRUG-seq U2OS MoA Box Gene Expression Profiles
Description: Dose=1uM, Norharman, Indoleamine 2,3-dioxygenase Inhibitors;MAO-B Inhibitors targeting IDO1, MAOB (Novartis, 64961)
Link: https://pubchem.ncbi.nlm.nih.gov/compound/64961
Set type: drug perturbation
Association: gene-drug perturbation associations by differential expression of gene following drug perturbation
Measurement: gene expression by RNA-seq

Increased expression (35):
- FAU (FAU ubiquitin like and ribosomal protein S30 fusion)
- UBC (ubiquitin C)
- NDUFA9 (NADH:ubiquinone oxidoreductase subunit A9)
- RPS29 (ribosomal protein S29)
- RPLP2 (ribosomal protein lateral stalk subunit P2)
- SLC16A6 (solute carrier family 16 member 6)
- UQCR11 (ubiquinol-cytochrome c reductase, complex III subunit XI)
- PSMB6 (proteasome 20S subunit beta 6)
- DDTL (D-dopachrome tautomerase like)
- RPS21 (ribosomal protein S21)
- SCAND1 (SCAN domain containing 1)
- RPS14 (ribosomal protein S14)
- RPL18 (ribosomal protein L18)
- MRPL13 (mitochondrial ribosomal protein L13)
- UBB (ubiquitin B)
- C19orf33 (chromosome 19 open reading frame 33)
- PSMC3 (proteasome 26S subunit, ATPase 3)
- RUVBL2 (RuvB like AAA ATPase 2)
- ROMO1 (reactive oxygen species modulator 1)
- MRPL14 (mitochondrial ribosomal protein L14)
- BLVRB (biliverdin reductase B)
- RPS15 (ribosomal protein S15)
- COX6B1 (cytochrome c oxidase subunit 6B1)
- S100A6 (S100 calcium binding protein A6)
- RPL38 (ribosomal protein L38)
- EIF3G (eukaryotic translation initiation factor 3 subunit G)
- RPL13A (ribosomal protein L13a)
- NDUFB1 (NADH:ubiquinone oxidoreductase subunit B1)
- TPM2 (tropomyosin 2)
- ATP5MF (ATP synthase membrane subunit f)
- KCNJ3 (potassium inwardly rectifying channel subfamily J member 3)
- RPL37A (ribosomal protein L37a)
- TIMP1 (TIMP metallopeptidase inhibitor 1)
- POLR2L (RNA polymerase II, I and III subunit L)
- TUBA1B (tubulin alpha 1b)

Decreased expression (7):
- ANKHD1-EIF4EBP3 (ANKHD1-EIF4EBP3 readthrough)
- OGG1 (8-oxoguanine DNA glycosylase)
- PHGDH (phosphoglycerate dehydrogenase)
- GLRX5 (glutaredoxin 5)
- TARDBP (TAR DNA binding protein)
- PPP2R1A (protein phosphatase 2 scaffold subunit Aalpha)
- HNRNPAB (heterogeneous nuclear ribonucleoprotein A/B)
